MSLN
Homo sapiens, Harmonizome dataset CM4AI KOLF21J CRISPRi Gene Perturbation Atlas

mesothelin. This gene encodes a precursor protein that is cleaved into two products, megakaryocyte potentiating factor and mesothelin. Megakaryocyte potentiation factor functions as a cytokine that can stimulate colony formation in bone marrow megakaryocytes. Mesothelian is a glycosylphosphatidylinositol-anchored cell-surface protein that may function as a cell adhesion protein. This protein is overexpressed in epithelial mesotheliomas, ovarian cancers and in specific squamous cell carcinomas. Alternative splicing results in multiple transcript variants.[provided by RefSeq, Apr 2010] (NCBI Entrez Gene Database, 10232)

Set type: gene perturbation
Association: gene-gene perturbation associations by differential expression of gene A following perturbation of gene B
Measurement: gene expression by RNA-seq

Increased expression (270):
SLC6A2, DMRTC1B, CHGA, SSTR3, PBOV1, GPR25, TPSD1, PTGER1, MS4A15, EDDM3A, SPDYE11, COPZ2, ARHGAP36, SLC22A13, GJB3, TREM2, ZSCAN5B, SERPINA11, PRICKLE4, CD160, UGT1A9, ZNF662, RAX, TNNI2, SOX10,
PDZD11, WNT8B, NAA11, CD33, MMRN1, NPC1L1, APOA5, CLEC2A, DKK2, ASCL5, MROH2A, ZNF648, IL17B, GPR179, FXYD3, RHOJ, CTAG2, MMP20, ATOH1, AVP, PTGS2, TSHZ1, AIPL1, OIT3, SLC22A9,
ARHGEF25, BTBD16, SMCO1, SERPINC1, FAM240C, CALHM6, GIPC3, ARX, PTH1R, PNLIPRP2, DNAAF1, RSPH4A, TTR, SMTNL1, HNF1A, LTB, PLPP4, SPACDR, SPDYE9, KIF1C-AS1, DUSP13B, CIMAP1B, LOC124904411, SMIM31, CIBAR2,
IHO1, CFAP276, UBE2L5, TEX13C, PPP1R2C, PCDHGC4, LRRC73, ITK, SPATA31G1, PCDHB10, PCDHB13, PTPRC, RLBP1, ISM2, LBHD1, ERAS, OVGP1, TMPRSS11F, CHRD, SCN10A, CBLN2, PABPC1L2B, TAS1R3, IL1R1, VCX3B,
RBM44, GTSF1, TMEM179, SH3TC1, SCIMP, LRIT3, TMCO2, RASL10A, ANGPTL4, PATE4, TF, CLDN34, BPIFB1, CD200R1, ANKRD55, LYPD5, HAMP, PRH2, GAB3, GPR62, AKR1B15, KCNK9, HTR1B, VAX2, TTBK1,
INCA1, PRTN3, EFCAB9, EHF, TNR, EGR2, KLK3, KCNF1, CHRNA2, CHRNA6, SAMD7, KAZALD1, TESPA1, TIGD3, SLCO2B1, ITGB7, CPSF4L, CRYBA1, CTAGE9, BTNL9, FATE1, TG, PLA2G4B, SLC38A3, C1orf105,
NMBR, ABLIM3, LAMB4, PLA2G2A, RERGL, DRC7, ALLC, TMEM156, GALNT15, ETV3L, C22orf31, GRAP2, ATP6V0D2, GRAPL, TGM3, RNF224, DNAJB7, CTRB1, TCF21, SPATA32, OR13A1, ALOX5AP, CIB4, CSDC2, GALNTL5,
OR52N4, SH2D1B, MST1R, LGALS12, MMP3, KRT222, MOB3C, PYDC1, RPL32, AMPD2, SKIDA1, GRM1, ARHGAP8, RBCK1, GNB1L, FZD4, C1QTNF12, BCL7A, AOC2, RPL39, RPS29, MAP3K11, RPL37, ENPP2, MYG1,
ZCCHC17, STAT1, ZC3H8, DNAH10, ARSI, DAPL1, KLF5, SLC24A5, C2CD4B, NSG2, RPL27A, LIMS2, PEBP4, SPMIP8, ALKAL1, MMP19, OMG, ZNF787, FERMT3, DPP8, SLC16A1, RPLP2, IGFBP4, MAP3K12, NDUFS5,
PABPN1, POMK, ZNF316, RPS11, KCNC4, RPL35A, RPS4X, SYCE3, CD38, ARL6IP6, RPL12, DYNLRB1, GDE1, RNF114, SMPDL3B, ADAMTS7, POU2F3, PABIR1, THOC7, UBXN1, UGT8, PLEKHF1, CZIB, RPS28, SMURF2,
ACLY, TMEM47, ADGRA3, DENR, KCNJ14, SCN3B, PKM, ZNF496, TCEAL5, TRAPPC2, MSMO1, TDP1, DHX34, TAB2, THAP2, KANSL2, MRFAP1, GAREM2, RELT, C2CD3

Decreased expression (120):
FAM86B2, OR2A14, GHRHR, PCDHA6, PAG1, STARD8, APOH, DACT2, CFAP52, PRG4, PIK3IP1, CACNA2D4, FAM78A, CBY3, B3GNT3, BRF2, PTGS1, NMUR1, NKD2, PVRIG, WNK4, DNAI1, LGALS7B, GRK7, JSRP1,
SAXO4, VEGFD, MUSTN1, CTXND1, ARHGAP40, MAP6, PNMA8C, SIAH3, TEKT5, KCNN4, PCDHGA1, SERPINI2, TMEM255A, NRG2, CTTNBP2NL, AAK1, IL17RE, MYDGF, GYS1, ELOVL7, DCDC2, ANAPC2, CCDC63, FMN2, IQGAP3,
CLPTM1, SF3A3, TMTC4, FRMD8, MYO1F, RBFOX2, LHFPL5, ZNF669, ERICH1, SPSB4, ALOX12, XKR6, DCAF6, TAF1B, TOR3A, C18orf54, CREG2, KCND1, APOBEC2, MRTFB, KCNK6, FGFR3, XIRP2, VEZT, SLC24A4,
GPR162, DNAAF8, E2F1, TMEM167A, MOAP1, AGMO, XKR7, PRPH2, VEGFC, LYG2, EPHA5, PSTK, SPEN, STOML1, NUTM2G, MRNIP, EPHX3, CLCC1, SLC12A6, GRIN2B, TMEM63C, FBXL19, COL26A1, KCTD1, PCCB,
ZNF224, UNC5B, LRRC75B, DDX17, PHF12, POLL, GATD3, KRCC1, STS, QPCT, AKAP5, MECOM, TBL3, UPF3A, USP35, ITPKC, CD320, BNIP1, CCDC7, PDCD6
